Organism: Homo sapiens
Source: Enrichr library HDSigDB Human 2021
Set type: gene signatures collected for Huntington's disease research
Resource: https://www.hdinhd.org/

Genes (10):
BARX2 CARHSP1 MYRF NFE2L3 NKX6-2 OLIG1 POU3F1 SOX10 SOX8 SP7

Gene set: Transcription Factors Encoding Genes Enriched In Myelinating Oligodendrocytes PMID25186741
Study: PMID:25186741
